NUP42
Homo sapiens, CM4AI KOLF21J CRISPRi Gene Perturbation Atlas, Harmonizome

Up-regulated genes (295):
AANAT ABLIM3 ACKR2 ADAM18 ADAM20 ADGRF5 AGAP2 AHSG ALX1 AMBP AMBRA1 ANKRD61 ANXA9 APOBEC3H APOL6 AQP3 ARHGAP30 ARSH ASNSD1 ATP12A ATP8B4 B4GALNT1 BBS12 BBS5 BEST3
BHLHA15 BIRC3 BOLA2 C12orf71 C19orf38 C1orf87 C20orf204 C4orf50 C5orf34 C9orf57 CA1 CACNG2 CALCA CALHM2 CARD6 CCDC138 CCDC142 CCNP CCR10 CCR6 CD69 CFAP61 CFP CHN1 CILP2
CLEC4G CNTROB COA8 COLEC11 CORT CPHXL2 CPLANE2 CRYBB3 CSAG1 CST9L CTSS CX3CL1 CXorf58 CYP26A1 DACT2 DDX4 DDX47 DOC2B DORIP1 DYNC2I1 ECE2 EFR3B EGFR EGR3 EIF4E1B
EMILIN1 EPGN ERICH6 ETV2 FAM240C FETUB FHIT FNDC1 FNDC11 FOXC1 FRMPD1 FUT3 FXYD3 GALNT9 GDAP1 GJB5 GLRB GMNC GMPPB GNA15 GOLGA8N GPATCH11 GPR22 GPR75 GPX5
GRAPL GTPBP8 H2BC10 HAPLN1 HBE1 HBG2 HCRT HIBCH HK2 HLA-DPA1 HLA-G HORMAD1 HRH1 HS3ST6 HSD17B10 HSD17B13 IDUA IL16 ILKAP IRF7 IRX5 ITIH5 KCNIP3 KCNQ2 KCNRG
KIAA1549 KLK6 KLRF1 KMO KRTAP5-11 LCP1 LIPH LOC112694756 LONRF2 LRRC10B LRRC38 LRRC63 LRTM2 LUC7L2 LY6H MAN1B1 MAPKAP1 MBOAT4 MFAP5 MICALL2 MINAR2 MLKL MMP21 MOK MRPS14
MST1R MYH7B MYRF NACA2 NADK2 NAPB NAPSA NDFIP2 NDRG1 NHLRC4 NICN1 NLRC3 NLRC5 NLRP14 NOD2 NPC1L1 NT5DC4 NUDT18 NYAP1 ODAPH ONECUT2 OPRM1 OR2A12 OR2AT4 OR52H1
OR52N5 OSBPL1A PABPC1L2B PANO1 PAPOLB PARD6B PARP10 PAX6 PCDHB10 PCDHB7 PCDHGA3 PCDHGA7 PDE1B PEAR1 PENK PGAP2 PI4KA PIH1D2 PITX1 PLA2G5 PNLIPRP2 PNMA5 POLR3B PPP1R14C PPWD1
PROB1 PRR13 PRR16 PRR20G PRSS22 PSMA8 PTAFR PTGER3 PTGER4 PTPN21 QRFPR RAB24 RAMACL RASSF6 RCN1 REG4 RGCC RGPD6 RGS11 RHOXF2 RIPPLY2 RMP64 RPRML RSPH6A RTF2
RTL9 RUNX3 RYK S100A1 S100A11 SBSN SCNN1G SDSL SENP1 SEPTIN12 SERPINA10 SH3TC2 SHISAL1 SLC22A1 SMIM10L2A SMTNL1 SPAAR SPINK6 SPINK9 SPRED1 SPRR2F STRIT1 SUN3 SYNGAP1 TAT
TBC1D3L TBCK TBXT TFPI THSD8 TIGD3 TLE6 TMEM117 TMIGD1 TP63 TPPP2 TPSD1 TRAT1 TREML1 TRIM69 TSHR TSR3 TTC8 TTC9 TTPA TTR TUBB1 TUBGCP2 UBAC1 UBE2Q2
UNC5CL USP42 UTS2B WDR11 WDR93 WFDC10A WNK4 XKR3 YIPF3 ZFP92 ZNF426 ZNF436 ZNF441 ZNF467 ZNF628 ZNF737 ZNF750 ZNF816 ZNF835 ZPBP
